# CRCGN015_MCF10A.WT.HP_24H:H19

Organism: Homo sapiens
Source: Harmonizome dataset Carcinogenome Chemical Perturbation Carcinogenicity Signatures
Set type: small molecule perturbation
Association: gene-small molecule perturbation associations by differential expression of gene following small molecule perturbation
Measurement: gene expression by L1000 assay

estradiol 104.34 um perturbation at 24 h in MCF10A.WT.HP (Carcinogenome)

Increased expression (235):
IL1B, CXCL2, H2BC12, RELB, HMOX1, COMP, CDPF1, STXBP1, TNIP1, DNAJB2, SERPINE1, KCTD5, IER3, FOSL1, SYNGAP1, CEMIP2, OXSR1, TRIB1, CXCL3, HBEGF, POLD4, GPER1, PSMD2, DRAP1, LAMC2,
AGR2, GNAI2, NRIP1, SQSTM1, IL1A, DDX42, CNPY3, SLC2A6, EGR1, SQOR, CAP1, PTPN1, TUBB6, CSF2, WIF1, CCL20, PRSS3, RGS2, TGFBR2, CHIC2, MALT1, LIF, VAT1, FHL2, CTSL,
GFPT1, H2BC4, SSR3, SLC35B1, HSPA5, GARS1, NUCB2, EPHA2, SERPINB8, JUN, H2BC9, PLEK2, H2AC19, CALU, H2BC5, CAVIN3, G0S2, MAP4K4, PTGS2, DUSP4, ARHGEF2, SLC20A1, CARS1, PRAF2, FSCN1,
SMTN, ADO, TERF2IP, MYH9, CSNK1E, TNFRSF12A, CXCL8, ITGA6, DUSP6, CSF3, PLA2G15, LRRC36, ALAS1, GLRX, H2AC6, DYRK3, TRIM36, RAP1GAP, DUSP7, CDCP1, PDGFA, SLC35A3, ITPRID2, STUB1, H1-2,
UGDH, TIAM1, STT3A, SH2D2A, COPB1, SEC31A, HERPUD1, EHD1, LOC124907782, MVP, TNS4, TGFBI, LRRC59, MMP1, LAMB3, TICAM1, SPRY4, ABCG1, ZBED2, MCUR1, CAB39, PTHLH, SH2B3, VEGFC, ESYT1,
ANKRD40, NRDC, FOS, MAFF, AXL, CD83, RALA, STX1A, ZC2HC1C, RRAGC, LUZP1, CASP2, ETS1, ARF4, PHLDA2, GLIPR1, KRT34, GOLT1B, KCNK1, MAFG, TFG, PLCD1, FKBP14, P3H1, LARP6,
DCBLD2, INPP1, ACTR3, IER2, ATF4, EDEM1, KLF6, STX2, DDX10, SPRING1, MFAP2, ITGAV, CAVIN1, GCC1, PLEC, MAP1LC3B, FAT1, ELOVL1, TMBIM1, H2AC7, ARMCX3, PLAU, GCNT1, SMARCAL1, MICAL2,
ZC3H12A, TMEM40, ERCC1, P4HA2, SEMA3B, PYCR1, ETV5, KLF10, UBA6, PTPN12, PKP1, HAS2, ARHGEF5, F2RL1, PMP22, ZMPSTE24, SPAG9, TNFAIP3, STX4, NFKBIA, JMJD6, LOC128125822, SEC61A1, PLK3, HDLBP,
HRAS, NECAP1, CEBPG, PTX3, ORMDL2, COL17A1, SOX9, TGFA, KLF7, LIPG, CDK2AP2, MAPKAPK2, SLC16A3, GRB10, ARPC2, FICD, SLC35F6, MTSS1, HMGA2, MAP1B, MARCHF3, MXRA7, UFM1, PRKCZ, SLC39A14,
RIC8A, CCN2, FURIN, LIMA1, DUSP14, NKX3-2, RAB3GAP1, INHBA, NTM, TUFT1

Decreased expression (336):
UBE2C, HMG20B, TOP2A, PSRC1, CDK1, CDK4, PCCB, NUSAP1, DCK, CCNB2, DDIT4, SLC5A6, ADI1, PRR15L, MCM3, HADH, ECH1, PCNA, TROAP, KIF11, PSIP1, CDC25B, TP53, RPIA, SHMT1,
AURKB, CCNA2, MAD2L1, EZH2, CCNF, BID, KIF15, SUV39H1, TSC22D3, HOXA5, G3BP1, CDC45, ITGAE, PRC1, CREG1, ACOT2, OIP5, PBK, SNRPA, FIS1, RAD51AP1, THEM6, NSDHL, SUOX, HMGB2,
PLK1, CD58, RACGAP1, PARPBP, POLE2, SYNE2, NISCH, RPA3, EAPP, NPL, STMN1, NCAPD3, BAHCC1, HMMR, ASPM, FBXO5, HEATR1, KIF18B, HDHD3, MCM7, ASF1B, GINS1, COQ6, VPS28, TKT,
NCAPH, SLC37A4, ALDOC, CDT1, CENPA, ATRIP, TMEM109, CISD1, PCLAF, MTHFD1, OXA1L, CAPN1, YKT6, KIF18A, CASP8AP2, NSMCE4A, ZNF16, FOXM1, MDH1, DCXR, ZWINT, BOLA1, DNM1, FANCI, PPA2,
MELK, TOPBP1, NCAPD2, RRM2, KIF4A, SLC25A10, BIRC5, PILRB, MCM9, SLC29A2, CENPC, SLC2A4RG, C2CD5, NDUFB6, CENPU, ZNF250, SCYL3, POLD3, CIRBP, PSME1, FAM193B, RBM23, SMCHD1, DLGAP5, TTK,
TIMM8A, ERCC6L, DDX11, NLRP4, TBC1D10C, LDHD, RFC3, NUDT6, ITGB3BP, MAT2B, BRIX1, GEMIN4, GUSB, NDC80, IDH3G, MPHOSPH9, USP19, PDSS1, NNT, H2AX, PIMREG, MKI67, HILPDA, SLC25A5, MRPL11,
DNA2, METTL4, VRK1, PAXIP1, TLE1, PFKM, H2AZ1, KRT13, CENPM, DBF4, DNAAF2, TPX2, TK1, ARHGEF11, MEIS1, FKBP5, ZNF692, RBM47, VAMP7, MCM6, AUH, YEATS4, SH3YL1, UPF3B, F8A2,
GCLC, ACYP1, NEIL3, KIF14, NR2F1, GINS3, SPC25, DHX35, MEPCE, KDM3B, CBX3, APEX1, CETN2, PMS1, SETMAR, TTC33, PLGRKT, RLN2, GCDH, PATZ1, MACROD1, PUS1, UGP2, RPUSD2, LOC128966622,
STOML2, ACOD1, BCKDHB, ANKRD49, EEF1AKMT3, VBP1, NKRF, GEMIN2, CKS1B, FMO3, PEX11B, LIPT1, PNPO, NIF3L1, HAUS4, GLUL, GINS2, PFAS, MCM5, DSN1, DTL, SIGMAR1, BTBD2, DFFB, LBR,
TFDP2, TKFC, ZDHHC6, ALDH3A1, MCM10, VAV3, GTF2A2, BSCL2, E2F8, POLM, UGT2B28, ESPL1, B4GAT1, ANO3, CDC25C, MORC3, DCUN1D4, NUDT13, SNRPE, MSMO1, TAF1C, SCGB1D1, PSMA2, UBR7, RAPGEFL1,
PGAM4, NDUFS7, FZD4, SCAP, GATM, LSM5, FAIM, CRTAP, ACSL1, SDR39U1, NFIL3, TTC31, COQ9, REV1, ZMYM1, ABHD11, L2HGDH, GNPDA1, TIA1, RNF44, SDHD, THYN1, DPYD, ARHGEF10L, CDCA3,
TFEC, GIMAP4, GCA, MUC16, SMARCD3, CYCS, PIGF, FEN1, ACAD8, PRRG4, FRAT2, KIF23, HDHD5, PGAP2, PRELID3B, SLC1A3, APMAP, HPD, UBE2D1, COQ3, GZMH, CRIPT, FBXO34, NIPSNAP1, ZSCAN16,
NUP42, F8, BPHL, NUDT2, KRT4, TAFAZZIN, PTTG1, NEK2, HMGN4, POLD1, CENPF, BLM, HTR2B, GABRE, NDUFA7, RAB33B, HPCA, AGAP4, ACIN1, WDR83OS, IDH1, FOCAD, GLRX5, USP39, C1GALT1C1,
TACC3, ATAD2, MPV17, CAAP1, TCEAL1, ARHGAP11A, PAX9, P4HTM, CHAF1A, SMARCD2, SLC27A5
